Set: BRD-K69840642_HDAC6 inhibitor ISOX_A673_6.0_h_10.0_um
Species: Homo sapiens
Database: Harmonizome dataset LINCS L1000 CMAP Signatures of Differentially Expressed Genes for Small Molecules
Set type: small molecule perturbation
Association: gene-small molecule associations by differential expression of gene following small molecule perturbation
Measurement: gene expression by L1000 assay

Increased expression (118):
1060P11.3, AKR1B1, ANXA3, ARHGAP29, ASMTL, ATF3, B4GALT1, BIK, BIRC3, BNIP3L, BTG2, CAPG, CCL20, CCN1, CCND3, CD47, CD9, CDKN1A, CEMIP, CHI3L1, CLU, COG5, CPM, CST6, CTSK,
CTSW, CXCL13, DDIT4, DDX3Y, DEFB1, DHRS2, DUSP10, EEF1A2, EIF1AY, ELOVL5, FOS, GADD45B, GALNT3, GDF15, GJA1, GLRX, GPX3, GSTM3, H1-2, HBEGF, HERPUD1, HLA-B, HLA-C, HLA-E, HMOX1,
HNMT, HSPA1A, IDI1, IER3, IFI6, IGFBP5, IGHD, IGHM, IGKV1-5, IGKV4-1, IGL, IGLJ3, INPP4B, IQCK, IQGAP1, JUN, KCNMA1, KDM5D, KRT19, LCN2, LIPA, LITAF, LUC7L3, MATN2, ME1,
MLF1, MMP1, MMP7, MT1E, MT1F, MT1H, MT1X, MT2A, NEAT1, NQO1, NR4A1, NT5E, OPTN, PLA2G15, PLAU, PSMB9, PTGDS, PTPRO, PYCARD, RAB11FIP1, RARRES1, RCAN1, RGS1, RGS2, SAT1,
SCG5, SIK1, SLC1A1, SLC75A1, SMYD3, SON, SPINK2, SPINT2, SRGN, STXBP1, TNNT1, TOB1, TTC3, TUFT1, TXNIP, UCP2, ZFP36, ZNF331

Decreased expression (52):
ADH5, ARID1A, AUTS2, BCL11A, BEX1, CANT1, CCND2, CD200, CDKN1B, DACH1, DCTD, DPYSL3, DUSP6, ELK3, FSCN1, GALNT6, GNPDA1, GREM1, GSTO1, HMGN3, IFI16, KEAP1, KIF14, KIF20A, KRT6B,
LRRC41, LSM5, MDK, MYH11, NDUFAF4, NID1, NME4, NR2F6, PARP2, PTPRZ1, QKI, SCAND1, SFRP1, SINHCAF, SLC39A8, SOX11, SOX2, SPAG7, SPARC, SPEN, SPRY2, ST6GAL1, SYNCRIP, TLK2, TMPO,
UBE2E3, VCAN
